CPC006 HCC515 6H-mln4924-11.1
Homo sapiens, Enrichr library LINCS L1000 Chem Pert

Set type: genes differentially expressed after treatment with a drug or compound
Resource: https://clue.io/

Up-regulated or higher (73):
ABAT ABCA1 ABCA4 ADCY2 ADRA1A APBB2 APOC4 ARAP2 ARHGAP19 ARHGAP22 BAZ2A BIRC2 C19orf53 C2orf68 CA4 CAPRIN1 CASP1 CCDC144A CD4 CHD3 COLGALT2 CPD DAZAP2 DEXI DICER1
DMAC2L DSP EIF3M ELK4 EPS8 ERAL1 ESR1 FKBP1A FLJ42627 GADD45B GART GCAT GPR65 GRN GSDME GTF2H3 HDAC6 HSPH1 IFT122 IGHM INVS ITGB3 JMJD7 KANSL1L KAT7
KHDRBS3 KLHL21 MAPRE3 MELK NKAPD1 NPBWR2 NR0B1 NR0B2 PCLAF PHGDH PLCE1 PLS1 PMAIP1 PMM2 PRPF18 PRY PTK2B RFX5 RNF34 SDHB SYNGR3 TLCD3A TMEM258

Down-regulated or lower (49):
COPS8, CALM1, GATA4, GAR1, BNIP3L, PLSCR2, NPM1, GTF2E2, LAMB4, PGM1, DAXX, ACSF2, L1CAM, TAF1D, IGFBP1, PDE4DIP, SLC29A1, PLSCR4, CDC14B, ATP5MJ, TMT1A, CDK16, SLC26A1, CHIC2, BEX4,
ASAP2, GAD2, SLC3A2, LDHC, PCM1, CRB1, HUNK, HUS1, PHKB, SLC38A7, AKT3, AMDHD2, HPCAL4, OPRM1, TBC1D31, CALU, TRIM13, CCL22, CACNA1I, COPS7B, ABCE1, NUBP2, ADAMTS7, DHX38
